Organism: Mus musculus
Source: Enrichr library HDSigDB Mouse 2021
Set type: gene signatures collected for Huntington's disease research
Resource: https://www.hdinhd.org/

Genes (970):
A4galt, Abca3, Abca7, Abhd8, Ablim1, Acacb, Acadvl, Accs, Acp6, Acrbp, Acsf2, Acta2, Actn4, Acyp1, Adam15, Adam28, Adamts4, Adamts6, Adamtsl5, Adarb1, Adck5, Adcy4, Adgra2, Adgrl1, Adhfe1,
Adm2, Adrb2, Ahdc1, Ak1, Ak3, Akap17b, Akap7, Akap8l, Aldoc, Alg13, Alox5, Als2cl, Amdhd1, Amot, Amt, Ang6, Angptl6, Ankdd1a, Ankrd55, Ankrd6, Ankzf1, Ano8, Ap1g2, Ap3m2, Ap4b1,
Apba3, Apbb3, Apoc2l, Arap3, Arglu1, Arhgap32, Arhgap33, Arhgap4, Arid3b, Arl3, Arl4a, Armcx2, Armcx4, Asap3, Asb6, Asgr1, Asic3, Asns, Asphd2, Asprv1, Atg16l2, Atp23, Atp2b4, Atp6ap1l, Atp6v0a1,
Atp6v0e2, Atp6v1e2, Atxn7l2, Avpi1, Axin2, B4galnt4, B4galt3, B4galt4, Baiap2l2, Baiap3, Bcat2, Bcl6, Bcl9, Bcorl1, Bet1l, Bex3, Bicdl1, Bmerb1, Borcs6, Brat1, Bricd5, Bsdc1, Bspry, Btn2a2, C1qtnf6,
C1rl, Cacna1f, Cadm1, Calm2, Calm3, Caly, Camk2n1, Capn11, Capn12, Capn3, Capn5, Caprin2, Card10, Card19, Cavin1, Cbx2, Cbx7, Ccdc106, Ccdc136, Ccdc14, Ccdc66, Ccdc88b, Ccm2l, Ccnb1ip1, Ccnd1,
Ccnd2, Ccr3, Ccr9, Cd5, Cd6, Cd70, Cd96, Cda, Cdc37, Cdc42ep4, Cdc42ep5, Cdc50b, Cdc7, Cdca7l, Cdcp1, Cdh23, Cdk2, Cdk5rap3, Cdk6, Cdk9, Cdkn1c, Cdkn2c, Cdr2l, Cel, Cenpt,
Cenpv, Cep68, Cep70, Cep85, Cep95, Ces4a, Cfap410, Cgn, Chst10, Chst12, Ckb, Cldn12, Cldn15, Cldn7, Cldnd2, Clec12a, Clec5a, Clip3, Clk1, Clybl, Cmtm4, Cmtm8, Cnfn, Cnot12, Cnpy4,
Cntnap1, Col18a1, Col1a1, Col6a2, Col6a3, Col7a1, Col9a2, Colq, Coq10a, Coro6, Cox19, Cpa5, Cplx1, Cpne1, Cpsf4, Cpt1b, Cpt1c, Cr2, Crat, Crip1, Crip2, Crispld2, Crocc, Crygs, Csad,
Csnk1e, Csnk1g2, Cst6, Ctc1, Ctif, Ctla4, Ctnnal1, Ctsf, Cubn, Cxcr1, Cxcr2, Cxcr6, Cyfip2, Cyp2r1, Cyp2s1, Cyth4, Daglb, Dbn1, Dchs1, Ddit4, Ddx24, Def8, Dennd2c, Dennd3, Dgat1,
Dgcr6, Dgka, Dhdh, Dhrs1, Dhrs13, Dido1, Dixdc1, Dlk2, Dll1, Dmac1, Dnah1, Dnajb2, Dnajc12, Dnhd1, Dnm1, Dock9, Dok4, Dtx3, Dusp14, Dynlrb1, Dyrk3, Echdc2, Ecrg4, Eef1a2, Efemp2,
Efhd1, Efna1, Eif4g3, Elane, Elapor1, Elovl4, Emd, Eml2, Eml3, Eno2, Eno3, Epha1, Ephb6, Epm2aip1, Epn2, Erp27, Evl, Extl2, F12, F2rl1, Faah, Fads3, Fahd2a, Fam181b, Fam184a,
Fam193b, Fam234a, Fam241b, Fam3a, Fam43a, Fan1, Fance, Fbln5, Fbxl15, Fbxl16, Fbxo2, Fbxo44, Fcho1, Fcsk, Fdxr, Fez1, Fgd3, Fgf11, Fgf9, Fgfrl1, Fhl1, Fhod1, Filip1l, Flot1, Flt4,
Flywch1, Fnbp4, Fndc11, Foxc1, Foxd1, Foxd2, Foxo4, Fpr-rs7, Fpr1, Fpr3, Frmd6, Frs3, Fsd1, Fxyd1, Fxyd2, Fxyd5, Fxyd7, Fyco1, Fyn, Fzd3, Gabbr1, Gal3st4, Galk1, Galr2, Gamt,
Garre1, Gcat, Gchfr, Gdpd3, Gdpd5, Gfi1, Gfod2, Gls, Gls2, Gna11, Gng8, Gnl1, Gnrh1, Golga7b, Gpat3, Gpc2, Gpr171, Gpr68, Gprasp2, Gpx3, Grin3b, Grk5, Gse1, Gspt2, Gstm2,
Gsto2, Gtf2b, Gtf2ird1, Gzma, Gzmk, H2aj, H2bc12, H2bc14, H2bc15, H2bc21, H2bc6, H3c13, Habp4, Hapln4, Hax1, Hcfc1r1, Hcn3, Hdac3, Hddc3, Hdhd3, Hemk1, Hes5, Hip1r, Hmgcl, Hnrnpdl,
Hook2, Hoxb7, Hsd17b6, Hsf4, Hspa2, Htra1, Icam2, Icam4, Icam5, Icos, Id2, Id3, Ier5, Igf2bp2, Il16, Il18r1, Il18rap, Il1a, Il24, Il3ra, Impdh1, Inpp4b, Iqgap3, Irf1, Irf3,
Irf6, Isyna1, Itga2b, Itga3, Itga5, Itgam, Itgb1bp2, Itgb7, Itm2c, Itpkb, Itpr3, Izumo4, Jag2, Jaml, Jarid2, Jsrp1, Jup, Kank3, Kat8, Kcnd1, Kcnh3, Kcnmb1, Kcnn4, Kctd17, Kctd21,
Khnyn, Kifc2, Kir3dl1, Kiss1r, Klf12, Klhdc1, Klhl22, Klrg1, Kmt5c, Kri1, Krt72, Krt73, L3mbtl3, Lama5, Lamtor4, Laptm4b, Lcat, Lgals6, Lig1, Llgl1, Lmbr1l, Lpcat4, Lpin1, Lrch4, Lrg1,
Lrig1, Lrrc1, Lrrc20, Lrrc28, Lrrc56, Lta4h, Ltbp4, Ltc4s, Ltk, Ly9, Lypd3, Lztr1, Lzts1, Lzts3, Mad2l2, Maged1, Mamdc4, Mamld1, Man2a2, Man2c1, Maoa, Map3k12, Map3k6, Map3k7cl, Map4k1,
Map4k2, Mapk3, Mapk8ip3, Mapre3, Marcksl1, Mast4, Mbd6, Mboat7, Mcemp1, Mcm7, Mdc1, Mecp2, Meis3, Mep1a, Mesp1, Metrn, Mettl17, Mex3b, Mfge8, Mgp, Mib2, Mical1, Mllt11, Mllt6, Mlph,
Mmrn1, Morc4, Mospd3, Mpz, Mpzl1, Mpzl2, Mrgbp, Mri1, Mrpl43, Mrpl55, Mrps21, Mst1, Mt3, Mtarc1, Mtmr11, Mturn, Muc1, Muc20, Mutyh, Mvb12a, Mvd, Mxd1, Mxd3, Mxra7, Myadm,
Myh10, Myh3, Myl6b, Myo1a, Myo1g, Myom1, Mypop, N4bp2l2, Naa10, Nabp1, Napb, Nckap1, Ndfip2, Ndrg2, Nectin3, Nedd4, Neil1, Nell2, Nfe2, Nfe2l3, Nipal3, Nkd2, Nktr, Nlgn2, Nlrp12,
Nlrp2, Nmb, Nme3, Nme4, Nmrk1, Nos3, Noxa1, Npas1, Npdc1, Nphp3, Nr2f6, Nrbp2, Nrgn, Nrm, Nrsn2, Nrtn, Nsmce1, Nsmf, Nsun5, Nt5c3b, Nt5dc2, Nt5m, Ntn5, Ntng2, Ocel1,
Odad3, Olr1, Oplah, Ormdl1, Ormdl3, Otud5, Ovgp1, P2rx1, P3h1, P3h3, P4ha2, Pacsin1, Pafah1b3, Pam, Pan2, Papln, Paqr4, Pask, Patj, Paxx, Pced1a, Pcgf2, Pcnx2, Pcolce, Pcsk1n,
Pcsk5, Pde6h, Pdlim7, Pdrg1, Pdzd4, Pdzd7, Pelo, Pfkfb4, Pfkm, Pfkp, Pfn2, Pgap3, Pgghg, Phf13, Phf19, Phldb1, Phykpl, Pias3, Pidd1, Piezo1, Pilrb2, Pkn3, Pla2g4b, Plaat3, Plac8,
Plcd1, Plcg1, Plek2, Plekha4, Plekha5, Plekhb1, Plekhf1, Plekhg2, Plekhg3, Plekhg4, Plekhh2, Pltp, Plxdc1, Plxna3, Plxnb1, Pmch, Pmel, Pnma2, Pnp, Pnpla7, Podxl2, Pofut2, Pold4, Pomgnt2, Pomt1,
Pou2f1, Pou4f1, Ppfia3, Ppil3, Ppm1n, Ppp1r12c, Ppp1r13l, Ppp1r16b, Ppp1r35, Ppp4r4, Prc1, Prdm8, Prg2, Prkaa1, Prkab2, Pros1, Prpf3, Prpf4b, Prr14, Prr7, Prrt2, Prrt3, Prxl2a, Psrc1, Pstpip1,
Ptgs1, Pth2, Ptk2, Ptov1, Ptpn7, Pttg1, Pwwp3a, Qpct, Qtgal, Rab11fip1, Rab11fip5, Rab24, Rab3ip, Rabac1, Rad9a, Radx, Rala, Ralgps1, Rap1gap, Rapgef3, Rasal1, Rasgef1a, Rassf7, Rbm33, Rcor2,
Rcor3, Rdh13, Rdh5, Rec8, Reck, Reep6, Rell2, Rem2, Rexo5, Rgl2, Rgs11, Rgs16, Rhbdd2, Rhebl1, Rhoc, Rhot2, Rims3, Ring1, Ripk3, Rnase4, Rnf144a, Rnf157, Rnf216, Rnf24, Rnft2,
Robo3, Rogdi, Rpgrip1, Rpl37rt, Rpl39l, Rps23, Rps6ka5, Rras, Rsrp1, Rtn2, Rundc3a, Samd14, Sapcd2, Sarm1, Scarf2, Scg3, Scmh1, Scnn1a, Scpep1, Sec31b, Secisbp2, Selenom, Sema4f, Septin3, Septin4,
Septin6, Serpine2, Serpini1, Sertad1, Sgce, Sgsm2, Sgsm3, Sh2d2a, Sh2d3c, Sh3bgrl2, Sh3bp4, Shisa2, Sigirr, Sirpa, Sirt4, Six5, Skap1, Slc16a11, Slc17a7, Slc18a1, Slc20a2, Slc22a17, Slc25a23, Slc25a34, Slc25a37,
Slc25a39, Slc26a6, Slc27a1, Slc29a1, Slc29a2, Slc2a3, Slc33a2, Slc37a4, Slc41a3, Slc43a1, Slc44a1, Slco4c1, Smad3, Smap1, Smarcd3, Smpdl3b, Snai3, Snhg11, Snrnp70, Snrpn, Snx20, Sort1, Sox12, Sox8, Sp100,
Sp140, Sparc, Speg, Spg7, Spink2, Spon1, Spry1, Spsb1, Spsb2, Spsb3, Srrm2, Srrt, Ssh3, St6galnac6, Stag3, Stard10, Stard5, Stat4, Sting1, Stmn3, Stpg1, Strada, Stx16, Stx1a, Sucnr1,
Sugp2, Susd3, Susd4, Sv2a, Syne4, Syngr1, Syngr3, Synm, Syp, Syt11, Sytl1, Sytl2, Sytl3, Szt2, Taf1c, Taf1d, Tafa1, Tbc1d10c, Tbc1d20, Tbcd, Tbl1x, Tbl1xr1, Tcea2, Tcea3, Tceal9,
Tcfl5, Tead2, Tecr, Telo2, Tent5c, Tepsin, Tgm2, Them6, Tjp3, Tkfc, Tlcd3b, Tm7sf2, Tmc4, Tmcc2, Tmem106c, Tmem140, Tmem141, Tmem145, Tmem14a, Tmem169, Tmem175, Tmem44, Tmem45b, Tmem50b, Tmem52b,
Tmem59l, Tmem71, Tmem74b, Tmem9, Tmem94, Tmod4, Tmub1, Tnfrsf1b, Tnfrsf25, Tnfsf4, Tnk2, Tnnt1, Top3b, Tpm2, Tpst1, Trabd, Traf3ip3, Trib2, Trib3, Trim46, Trim69, Trim7, Trip10, Trnp1, Trpc1,
Trpm4, Trpt1, Tsen54, Tshz3, Tspan32, Tspan7, Tspan9, Tspyl2, Ttc13, Ttc21a, Ttc39c, Tubb3, Tubb4a, Tubg2, Tuft1, Tut1, Tut4, Txlnb, Tyk2, Ubac2, Ube2l3, Ubqlnl, Ubtd1, Uckl1, Ulbp1,
Ulk1, Unc45a, Upk1a, Upp1, Vamp1, Vamp5, Vcl, Vps9d1, Vwf, Wdcp, Wdr27, Wdr33, Wdr54, Wdr59, Wdr6, Wfs1, Wnt1, Wnt10a, Wnt10b, Wrap73, Xpc, Xpnpep2, Yaf2, Yjefn3, Ypel1,
Ypel3, Ypel4, Ythdc1, Zap70, Zbtb16, Zbtb21, Zbtb48, Zbtb5, Zdhhc11, Zdhhc19, Zfand2b, Zfp2, Zfp90, Zgpat, Zmiz2, Zmynd10, Zmynd15, Zmynd19, Zp3, Zscan18

Gene set: Genes Up-Regulated In Genes Changed In HDACi 106 Treated Vs Untreated Friedreich Ataxia Carrier Blood Cells GSE30933
Study: GSE30933
